# Hnrnp Coordinates Silencing Setdb1 GSE84386 1

Organism: Mus musculus
Source: Enrichr library RNAseq Automatic GEO Signatures Mouse
Set type: genes differentially expressed between conditions of a GEO RNA-seq study

Up-regulated or higher (250):
2210409E12Rik 8030474K03Rik Aard Abcb1a Abcb1b AC123873.1 Acad11 Adgre5 Ahnak Ahnak2 AI661453 Alcam Alyreffm13 Alyreffm14 Alyreffm15 Alyreffm16 Alyreffm17 Ankrd45 Ano3 Anxa8 Apmap Aqp3 Arg2 Arih2 Armcx5
Ass1 Atg14 Atp6ap1 Atp6ap2 Atp6v0c Atp6v1d AU018091 BC080695 Bfar Bgn Bhmt Btbd19 CAAA01093181.2 Calcoco2 Calr Ccn1 Ccn2 Ccng1 Ccser1 Cd55 Cd63 Cd68 Cirbp Cited2 Ckb
Cln3 Cndp2 Cnppd1 Col4a1 Col4a2 Colgalt2 Cpeb2 Cpne2 Cpped1 Cryab Cstdc1 Ctsa Ctsd Cul7 Dab2 Dazl Dcaf12l1 Dcdc2c Ddit4l Eif1ad10 Eif1ad13 Eif1ad15 Eif1ad19 Eif1ad3 Eif1ad7
Eif1ad8 Eif4a3l1 Eif4a3l2 Elobl Erf Fabp3 Flcn Flnc Flvcr2 Foxa1 Ftl1 Gabarap Gabarapl2 Gadd45b Gata3 Gata6 Gba1 Gcnt1 Gdf15 Gm11543 Gm12183 Gm12209 Gm13040 Gm15280 Gm16478
Gm21035 Gm21037 GM21293 Gm21542 GM29106 Gm29797 Gm42662 Gm42845 Gm4779 Gm4971 Gm5989 Gm6189 Gm6346 Gm7104 Gm7647 Gm7957 Gm8038 Gpat3 Gpc4 Gprc5a Gprc5c Grn Gss Gsto1 Hexa
Hmcn2 Hmox1 Hrnr Hspb1 Htra1 Icosl Id2 Igf2 Islr2 Lama5 Lamp1 Laptm5 Lgals3 Lrpap1 Mael Mapt Mdm2 Mfsd1 Mme Mplkipl1 Mroh2a mt-Nd3 mt-Nd6 Nabp1 Nat8f2
Ngfr Nkx2-9 Nodal Nup62cl Obox4-ps12 Obox4-ps19 Obox4-ps20 Obox4-ps21 Obox4-ps28 Pdgfa Pdpn Perp Phlda1 Pid1 Pierce1 Plaur Plet1 Plk2 Plpp3 Pmaip1 Pmepa1 Ppp1r10 Pramel16 Pramel19 Pramel24
Pramel31 Pramel52-ps Pramel53 Pramel56 Pramel6 Pramel60 Prkcq Pros1 Ptges Ptgr1 Renbp Rnasek Rnf13 Rnf181 RP24-351P7.8 Rragc Rsrp1 Rtkn S100a13 Satb2 Scube3 Sdc4 Serpinb9b Slc25a20 Slc25a31
Slc25a4 Slc39a4 Slc6a12 Smcr8 Snai1 Sp110 Spats2l Spi1 Spns1 Ssc5d Taf7l Tbx20 Tbx3 Tceal9 Tcstv1a Tcstv2b Tcstv5a Tcstv6a Tdrp Tex19.1 Tinagl1 Tmem132c Tmem41b Tmem72 Tmem92
Tmppe Tmtc3 Tnrc18 Lcp1 Tpp1 Trp73 Usp17la Usp17lb Usp17lc Usp17le Vgll3 Vnn1 Washc2 Wls Wnt6 Zbtb10 Zbtb44 Zfp352 Zfp961 Zscan4a Zscan4b Zscan4c Zscan4d Zscan4e Zscan4f

Down-regulated or lower (250):
Aars2, Abca2, Abcc1, Acaca, Acap3, Actn3, Adam23, Adgra3, Adgrb2, Adgrl1, Afdn, Ahi1, Akt3, Ank2, Anxa11, Hap1, Arap3, Armcx2, Arrb1, Ascc1, Asrgl1, Atp10a, Rad54l, B4galnt4, B4galt2,
Bag2, Bahcc1, Bcl9, Bspry, C1ql1, Calca, Camkv, Cand2, Carm1, Ccdc40, Ccdc85c, Cd276, Cdca7l, Cdk18, Cdr2l, Celsr3, Cenpv, Cep131, Cgn, Chd7, Chst11, Chsy1, Cisd3, Clip3, Clstn3,
Cntnap2, Crocc, Dcaf17, Dcaf6, Dclk2, Dctd, Dennd4b, Dip2c, Dipk1b, Dnajc8, Dnmt3b, Dtd1, Dtx3l, Egr1, Elmo1, Elp1, Emilin3, Ephb4, Esrp1, Etv6, Evc, Fads2, Fam111a, Fasn, Fblim1,
Fbxl16, Fgd5, Fhod3, Fkbp5, Flot2, Flywch1, Foxk2, Frem2, Fzd2, G2e3, Gldc, Gng3, Gpc1, Gpc3, Gpr179, Grb7, Gsdmd, Guf1, H1f0, H1f10, Hapln4, Hcn2, Hlcs, Hnrnpa1, Hnrnpk,
Iffo2, Ifitm1, Igsf8, Iqgap2, Itpk1, Itpr1, Itpr3, Itsn1, Ivns1abp, Jph4, Kcnk1, Kctd17, Kdelr2, Kif5c, Klc2, Klhl23, Ldha, Lifr, Lima1, Limd2, Lingo3, Lsm14b, Magi1, Mapk11, Atr,
Mpdz, Mrpl38, Mt3, Mthfd1l, Myb, Mycn, Myh10, Myh14, Myh3, Myo1g, Myo5c, Myrf, Nasp, Nat8l, Nav1, Nedd4, Nfasc, Nipsnap1, Nkain1, Nphp3, Nphs1, Nr2f6, Nsd2, Nt5dc2, Nudcd3,
Obsl1, Olig2, Parp12, Pbx3, Pclaf, Pcyt1b, Pde9a, Pdk1, Pdzd4, Pecr, Phc1, Phgdh, Pirt, Pak1, Pla2g1b, Plac8, Plcb3, Plch1, Plekha5, Ppfibp1, Ppm1j, Prpf40b, Tep1, Ptprf, Pycr1,
Rab11fip4, Rabl6, Rad23a, Rad50, Ralgapa2, Rnf157, Rps6ka2, Rptor, Rragb, Sars2, Scd1, Scd2, Sdk2, Sema4d, Setd7, Shc2, Shfl, Skil, Slc16a3, Slc25a23, Slc4a3, Slc6a6, Slfn9, Smo, Sort1,
Sox11, Sox12, Sox13, Sox4, Spata13, Spire1, Ssbp4, St6gal1, Sulf1, Sulf2, Tbc1d9b, Tcf19, Tdrd12, Tefm, Tex14, Tfdp1, Thada, Tk1, Tkt, Tln2, TMEM28, Tnpo3, Tns2, Tpi1, Tpm2,
Trim2, Tspan4, Tspan7, Tst, Ttyh3, Tuba4a, Tubb4a, Tyro3, Tysnd1, U2af1, Uri1, Usp11, Usp28, Vash2, Vps25, Vwa5a, Vwf, Wdr86, Wwc1, Xpo6, Xrcc6, Ythdc2, Zfp507, Zic2, Zic5

Study: GSE84386
